# CPC006 HCC515 6H-BRD-K61053657-80.0

Organism: Homo sapiens
Source: Enrichr library LINCS L1000 Chem Pert
Set type: genes differentially expressed after treatment with a drug or compound
Resource: https://clue.io/

Up-regulated or higher (15):
- ANK2 (ankyrin 2)
- ATP2A3 (ATPase sarcoplasmic/endoplasmic reticulum Ca2+ transporting 3)
- AMDHD2 (amidohydrolase domain containing 2)
- KLK13 (kallikrein related peptidase 13)
- KRAS (KRas proto-oncogene, GTPase)
- LPCAT4 (lysophosphatidylcholine acyltransferase 4)
- KCNK5 (potassium two pore domain channel subfamily K member 5)
- CD84 (CD84 molecule)
- YIPF1 (Yip1 domain family member 1)
- KLHL20 (kelch like family member 20)
- ZNF83 (zinc finger protein 83)
- BCKDK (branched chain keto acid dehydrogenase kinase)
- CASKIN2 (CASK interacting protein 2)
- ZNF862 (zinc finger protein 862)
- LHCGR (luteinizing hormone/choriogonadotropin receptor)

Down-regulated or lower (28):
HUWE1 DNAJA2 NCK1 TBC1D1 ENPP1 CCKBR ATP5MJ ZNHIT2 FAM234B ZNF783 ITGA5 RENBP ATG3 PSMB1 ZNHIT3 DNAJB4 AOX1 NFATC4 CDC14B ZNHIT6 ZNF79 ITGA6 CLIP1 WIPF2 APMAP
PAGR1 LOX IFNA2
